# Effective Checkpoint Blockade-Resistant Pharmacological GSE132529 1

Organism: Mus musculus
Source: Enrichr library RNAseq Automatic GEO Signatures Mouse
Set type: genes differentially expressed between conditions of a GEO RNA-seq study

Up-regulated or higher (250):
A3galt2, AA413626, Loricrin, AC125149.3, Adamts14, Agfg1, Ahctf1, Aimp2, Alox15, Alyref, Ankrd2, Anxa1, Apol10b, Arfgef3, Arl6ip6, Atxn2, Banp, BC100530, Bmpr1b, Bola3, Bspry, Btbd7, Ca3, Cacybp, Cbll1,
Ccdc148, Ccdc184, Ccdc194, Ccdc25, Ccl6, Cd300e, Cd3g, Cd55, Cdk2ap1rt, Cep76, Ces2g, Chmp1b2, Chordc1, Cldn3, Clec12a, Clec4b1, Cnn1, Cntd1, Cox7a2, Coxfa4l3, Cstb, Ctla4, Cxcl10, Dcp2, Ddx51,
Dhx29, Dlk2, Dlx3, Dnaja1, Dnajc24, Dock7, Edn1, Eif1a, Eno4, Ephx3, Ercc6, Exosc1, Ext1, Fam107b, Fastkd1, Fbxw17, Fcrl6, Fhl1, Gbp10, Gbp2, Gbp2b, Gbp3, Gbp4, Gbp6, Gbp7,
Gbp9, Rgs16, Get1, Glrx, Cycs, Gm10941, Gm11427, Gm12250, Gm12503, Gm12918, Gm14584, Gm17019, Gm18782, Gm2026, Gm21854, Gm27029, Gm29397, Gm43302, Gm45062, Gm4767, Gm4779, Gm7031, Gm7334, Gm7592, Gm7645,
Gm8355, Gm9385, Gnrh1, Gpat3, Gpn1, Gvin2, Gzmb, Gzmc, Gzmd, Gzme, Gzmf, Gzmg, Gzmm, H2ac21, H2bc23, H2bc8, H3c13, H4c4, Hal, Hapln3, Hba-a1, Hba-a2, Hbb-bs, Hbegf, Herc6,
Hhipl2, Hsp90aa1, Hspa4, Hspb1, Hspe1, Hsph1, Htra4, Hycc1, Id1, Ido1, Ifi47, Ifit1, Ifit3, Ifit3b, Igtp, Iigp1, Inpp4b, Isg15, Kctd2, Kdm1b, Klra17, Klrg1, Lbhd1, Lcor, Lemd3,
Lin7b, Lmcd1, Lmod2, Ly6g5b, Lyz1, Majin, Manf, Mmp24, Moap1, Ms4a8a, Mtrex, Mx1, Mx2, Myh2, Myoz2, Ndufaf5, Nme5, Noa1, Nox1, Nxph4, Oas1b, Oasl2, Osr1, Pam16l, Pcmt1,
Pdcd1, Pdia2, Pex12, Phex, Phf11, Phf11d, Pla2g4b, Plaur, Plscr1, Pnpt1, Pomt2, Ppa1, Ppm1l, Ppp1r3f, Prdx5, Prf1, Prkci, Prph, Prr7, Pthlh, Pttg1ip, Rab21, Rarb, Rgs22, Rhox4d,
Rigi, Rmdn3, Rprd1a, Rrp12, Rsph1, Rtl6, Samd12, Shq1, Sigmar1, Slc16a14, Slc28a2b, Sms, Sohlh1, Spcs3, Spin4, Spns3, Spock2, Spopl, Srm, Srsf1, Steap1, Stk39, Ston2, Syngr3, Sytl2,
Tcp11x2, Tdrd9, Tfrc, Tgtp1, Tgtp2, Tmem120b, Tnfaip3, Tra2a, Traf3, Trim43a, Ttll3, Tvp23b, Uba1y, Ubd, Ube2g2, Usp15, Vsig4, Wfdc17, Xirp2, Zbp1, Zbtb32, Zcchc9, Zdhhc17, Zfp1003, Zmynd19

Down-regulated or lower (250):
1700003F12Rik, 1700028K03Rik, 2610528J11Rik, 4833420G17Rik, 6330549D23Rik, a, A330044P14RIK, Abcb8, Abhd4, Acacb, Ace, Ackr2, Adgre4, Adgrg3, Adrm1b, Akr1b7, Alkbh8, Ano1, Aox1, Apol7c, Armcx5, Armh4, Asgr2, Asphd2, Bahcc1,
Boc, Btbd17, C1qtnf3, Ca7, Cacng4, Calcoco1, Caps2, Catsperg2, Ccar2, Ccdc78, Ccdc9, Ccng2, Cd200r3, Cep70, Chrna1, Chsy3, Clmn, Cnppd1, Col26a1, Col8a2, Cplane2, Crtam, Ctdsp2, Ctsf, Cuedc2,
Cutal, Cyb5r3, Cyp4f16, Cyp4f17, Dact3, Dkk2, Dnaaf19, Dnajc18, Dync1i1, Dyrk1b, Ece1, Eepd1, Eif2ak3, Emid1, Enpp2, Epas1, Evi5l, Fabp3, Fah, Fbln5, Fbxl9, Fbxo32, Fcgbpl1, Fcgbp, Fndc1, Fus,
Gask1b, Gdpd3, Gem, Gemin4, Glb1, Gli2, Gm10297, Gm13002, Gm13477, Gm14292, Gm15712, Gm16216, Gm20521, Gm26596, Gm28042, Gm42878, Gm5586, Gper1, Guca1b, Gzf1, H2bc24, H60c, Hbp1, Hdac7, Hdac9,
Hormad2, Hs6st2, Iglon5, Ikzf5, Il1rl2, Inhbb, Inpp5e, Insyn1, Iqank1, Irx3, Katnb1, Kcnab3, Kcnj12, Kcnj8, Kcnk7, Kcnq4, Kdm6b, Kdm8, Kif1a, Klf13, Klf5, Klhl24, Klhl3, Kremen1, Ksr2,
Lpar5, Ly6g6e, Mcf2l, Mdk, Medag, Megf10, Mn1, Mnt, Mocs1, Mras, Mtss2, Myh8, Nav2, Nckap5l, Nkd2, Nlgn3, Nphp4, Olfml3, Omp, P2rx6, P2ry2, Pam16, Pccb, Pde5a, Pdgfrl,
Phospho1, Phyhd1, Pik3ip1, Pin4-ps, Plat, Plekhg1, Plk-ps1, Plxnd1, Pou6f1, Ppp1r3c, Prkab1, Prss8, Ptgdr2, Ptgs1, Ptprm, Ramp3, Rasa3, Rbl2, Rd3, Rgl2, Rhbdd2, Rhoq, Rhox4b, Ripor1, Rnase2a,
Rnf167, Rps13-ps1, Rps27a-ps3, Safb2, Scarf2, Scx, Setd1b, Shfl, Slc12a9, Slc13a2, Slc28a3, Slc2a8, Slc30a1, Slc38a7, Slc39a4, Slc39a8, Slc49a4, Slc7a11, Slco1a6, Snrk, Spns1, Spon1, Sspn, Sspo, Stk11ip,
Stra6, Sulf1, Svip, Sycp1-ps1, Tbc1d22a, Tcf7, Tcp11l2, Tdrp, Tepsin, Tmem116, Tmem125, Tnfrsf21, Tnrc6b, Top3b, Trpm5, Ttll5, Ubald1, Ulk1, Uroc1, Usp2, Vash1, Vasn, Vcp-rs, Vdr, Vsig10l,
Vstm4, Vtcn1, Xpnpep2, Yju2, Ypel1, Ypel2, Zbtb17, Zc3h3, Zc4h2, Zfp141, Zfp229, Zfp362, Zfp458, Zfp523, Zfp579, Zfp703, Zfp820, Zfp862-ps, Zfp865, Zfp949, Zfp97, Zmym3, Zscan21, Zswim4

Study: GSE132529
